Organism: Homo sapiens
Source: Harmonizome dataset Tahoe Therapeutics Tahoe 100M Perturbation Atlas
Set type: drug perturbation
Association: gene-drug perturbation associations by differential expression of gene following drug perturbation
Measurement: gene expression by RNA-seq

Increased expression (100):
- GAPDH (glyceraldehyde-3-phosphate dehydrogenase)
- RPS6 (ribosomal protein S6)
- PTMA (prothymosin alpha)
- EIF1 (eukaryotic translation initiation factor 1)
- RPS8 (ribosomal protein S8)
- RPS2 (ribosomal protein S2)
- RPL12 (ribosomal protein L12)
- GOLGA4 (golgin A4)
- RPL13A (ribosomal protein L13a)
- EEF1G (eukaryotic translation elongation factor 1 gamma)
- RPS19 (ribosomal protein S19)
- RPL26 (ribosomal protein L26)
- PABPC1 (poly(A) binding protein cytoplasmic 1)
- PLXNA1 (plexin A1)
- RPS12 (ribosomal protein S12)
- RPL4 (ribosomal protein L4)
- RPL36 (ribosomal protein L36)
- WDR43 (WD repeat domain 43)
- RPLP2 (ribosomal protein lateral stalk subunit P2)
- CRIM1 (cysteine rich transmembrane BMP regulator 1)
- PFN1 (profilin 1)
- RPL31 (ribosomal protein L31)
- RPS17 (ribosomal protein S17)
- TPT1 (tumor protein, translationally-controlled 1)
- RPL9 (ribosomal protein L9)
- RPL11 (ribosomal protein L11)
- RPS23 (ribosomal protein S23)
- NPM1 (nucleophosmin 1)
- RPL18 (ribosomal protein L18)
- AKAP12 (A-kinase anchoring protein 12)
- DUSP4 (dual specificity phosphatase 4)
- PHLDA1 (pleckstrin homology like domain family A member 1)
- ENOX1 (ecto-NOX disulfide-thiol exchanger 1)
- RPL37A (ribosomal protein L37a)
- EIF2S2 (eukaryotic translation initiation factor 2 subunit beta)
- RPS14 (ribosomal protein S14)
- RPL17-C18orf32 (RPL17-C18orf32 readthrough)
- RPS27A (ribosomal protein S27a)
- PRRC2C (proline rich coiled-coil 2C)
- MT2A (metallothionein 2A)
- FTL (ferritin light chain)
- PGAM4 (phosphoglycerate mutase family member 4)
- EBNA1BP2 (EBNA1 binding protein 2)
- RPL32 (ribosomal protein L32)
- PNN (pinin, desmosome associated protein)
- ATF4 (activating transcription factor 4)
- RPL10A (ribosomal protein L10a)
- BNIP3 (BCL2 interacting protein 3)
- PNISR (PNN interacting serine and arginine rich protein)
- RPL28 (ribosomal protein L28)
- RPS3 (ribosomal protein S3)
- DHFR (dihydrofolate reductase)
- VMP1 (vacuole membrane protein 1)
- RACK1 (receptor for activated C kinase 1)
- RPS16 (ribosomal protein S16)
- HMGA1 (high mobility group AT-hook 1)
- DAPK3 (death associated protein kinase 3)
- TMSB10 (thymosin beta 10)
- DSTN (destrin, actin depolymerizing factor)
- RPL21 (ribosomal protein L21)
- VIM (vimentin)
- SHC1 (SHC adaptor protein 1)
- FTH1 (ferritin heavy chain 1)
- BAZ2A (bromodomain adjacent to zinc finger domain 2A)
- LENG8 (leukocyte receptor cluster member 8)
- PSAT1 (phosphoserine aminotransferase 1)
- RPL34 (ribosomal protein L34)
- TM4SF1 (transmembrane 4 L six family member 1)
- CIRSR (corepressor of RBPJ and splicing regulator)
- SERF2 (small EDRK-rich factor 2)
- TPI1 (triosephosphate isomerase 1)
- RPS27 (ribosomal protein S27)
- CSF1 (colony stimulating factor 1)
- BHLHE40 (basic helix-loop-helix family member e40)
- RPL8 (ribosomal protein L8)
- SMIM44 (small integral membrane protein 44)
- GOLGA2 (golgin A2)
- EEF1A1 (eukaryotic translation elongation factor 1 alpha 1)
- EIF5B (eukaryotic translation initiation factor 5B)
- RTN4 (reticulon 4)
- PPP1R15A (protein phosphatase 1 regulatory subunit 15A)
- TMEM158 (transmembrane protein 158)
- BCL2L1 (BCL2 like 1)
- ZFAND3 (zinc finger AN1-type containing 3)
- CHD9 (chromodomain helicase DNA binding protein 9)
- NFE2L1 (NFE2 like bZIP transcription factor 1)
- RRAS2 (RAS related 2)
- RELA (RELA proto-oncogene, NF-kB subunit)
- RPL37 (ribosomal protein L37)
- NACA (nascent polypeptide associated complex subunit alpha)
- RPL23 (ribosomal protein L23)
- RPL7A (ribosomal protein L7a)
- UQCRB (ubiquinol-cytochrome c reductase binding protein)
- RPL35 (ribosomal protein L35)
- SESN2 (sestrin 2)
- PMM2 (phosphomannomutase 2)
- DCBLD2 (discoidin, CUB and LCCL domain containing 2)
- RPL5 (ribosomal protein L5)
- SLC7A11 (solute carrier family 7 member 11)
- TTC17 (tetratricopeptide repeat domain 17)

Decreased expression (100):
ADAM10, RBMS3, AHNAK, SCD, ERO1A, PKM, PDE4B, SOX6, TMSB4X, PDE4D, BMP10, VCL, TJP1, HDAC9, HNRNPA2B1, GBE1, PRELID2, EML4, NBEA, FOXP1, ITGB1, LDHA, DLG1, PGK1, TBL1XR1,
HNRNPU, IMMP2L, CAMTA1, USP34, RBPJ, EIF4A2, TOP2A, CENPF, CD47, ANXA1, SMC4, FHIT, NF1, MYO5C, MKI67, ZNF638, MINDY2, HSP90B1, APP, NAV2, CPED1, ECT2, AGAP1, TMEM65, DYNC1H1,
PDGFC, IFI16, NFIA, PHIP, GPHN, ACTG1, TGFBR3, KDM4C, ARHGEF10, KDM3A, DPYD, RLF, POTEF, UBR5, HJURP, RHOA, NAMPT, NIPBL, STAT1, HSPD1, HSPA9, FXR1, SSBP2, EZR, BMP2K,
NFAT5, ZNF292, AP3B1, MAP3K2, CCND1, SPTAN1, PDIA3, WDR45B, TPM4, HNRNPA3, HSP90AA1, ENO1, EFNA5, XPO1, EVI5, USP9X, MACROD2, APLP2, YEATS2, ZMYM2, DDX17, ACSL3, PRKDC, HELZ, UBA6

Gene list: Erythromycin_SNU-1
Erythromycin perturbation in SNU-1 cell line (Tahoe Therapeutics)
